# BRD-K88677950_-666_A375_6.0_h_10.0_um

Organism: Homo sapiens
Source: Harmonizome dataset LINCS L1000 CMAP Signatures of Differentially Expressed Genes for Small Molecules
Set type: small molecule perturbation
Association: gene-small molecule associations by differential expression of gene following small molecule perturbation
Measurement: gene expression by L1000 assay

Increased expression (34):
RGS1, NEBL, MTHFD2, SMC6, SLC7A11, PCP4, NUPR1, PSAP, EAPP, PCK2, SHMT2, UCP2, WARS1, CBS, PHGDH, GARS1, NFIL3, TPD52L1, CARS1, ASNS, DDIT4, XBP1, NIBAN1, SNHG32, 1060P11.3,
XPOT, GADD45A, AARS1, TNNC1, HLA-DQA1, H2AC6, PTGDS, ATF3, PSAT1

Decreased expression (36):
- ADIPOR2 (adiponectin receptor 2)
- CBFB (core-binding factor subunit beta)
- CCND1 (cyclin D1)
- CDC25A (cell division cycle 25A)
- CEMIP2 (cell migration inducing hyaluronidase 2)
- CST1 (cystatin SN)
- CXCL1 (C-X-C motif chemokine ligand 1)
- DKK1 (dickkopf Wnt signaling pathway inhibitor 1)
- DNAJA1 (DnaJ heat shock protein family (Hsp40) member A1)
- DUSP4 (dual specificity phosphatase 4)
- DUSP6 (dual specificity phosphatase 6)
- EFNB2 (ephrin B2)
- ELK3 (ETS transcription factor ELK3)
- FASTKD5 (FASTK mitochondrial RNA regulator 5)
- FOSL1 (FOS like 1, AP-1 transcription factor subunit)
- HBEGF (heparin binding EGF like growth factor)
- HMGA2 (high mobility group AT-hook 2)
- HSPA1A (heat shock protein family A (Hsp70) member 1A)
- HSPA2 (heat shock protein family A (Hsp70) member 2)
- HSPA8 (heat shock protein family A (Hsp70) member 8)
- HSPH1 (heat shock protein family H (Hsp110) member 1)
- IER3 (immediate early response 3)
- JMJD6 (jumonji domain containing 6, arginine demethylase and lysine hydroxylase)
- KRT6B (keratin 6B)
- LDLR (low density lipoprotein receptor)
- MAFF (MAF bZIP transcription factor F)
- NOP2 (NOP2 nucleolar protein)
- NT5E (5'-nucleotidase ecto)
- PHLDA1 (pleckstrin homology like domain family A member 1)
- PNP (purine nucleoside phosphorylase)
- PPARG (peroxisome proliferator activated receptor gamma)
- PTPN12 (protein tyrosine phosphatase non-receptor type 12)
- SPRY4 (sprouty RTK signaling antagonist 4)
- TM4SF1 (transmembrane 4 L six family member 1)
- TSC22D2 (TSC22 domain family member 2)
- TUBB4B (tubulin beta 4B class IVb)
